Organism: Homo sapiens
Source: Harmonizome dataset LINCS L1000 CMAP Signatures of Differentially Expressed Genes for Small Molecules
Set type: small molecule perturbation
Association: gene-small molecule associations by differential expression of gene following small molecule perturbation
Measurement: gene expression by L1000 assay

Increased expression (77):
- 1060P11.3
- ABHD6 (abhydrolase domain containing 6, acylglycerol lipase)
- ADM (adrenomedullin)
- AMIGO2 (adhesion molecule with Ig like domain 2)
- ASPN (asporin)
- ATF3 (activating transcription factor 3)
- BHLHE41 (basic helix-loop-helix family member e41)
- BMP2 (bone morphogenetic protein 2)
- C5AR1 (complement C5a receptor 1)
- CAMK2N1 (calcium/calmodulin dependent protein kinase II inhibitor 1)
- CASP1 (caspase 1)
- CDH13 (cadherin 13)
- CITED2 (Cbp/p300 interacting transactivator with ED-rich tail 2)
- CLEC2B (C-type lectin domain family 2 member B)
- CTSS (cathepsin S)
- DDIT3 (DNA damage inducible transcript 3)
- DDIT4 (DNA damage inducible transcript 4)
- DENND1B (DENN domain containing 1B)
- DKK3 (dickkopf Wnt signaling pathway inhibitor 3)
- EFNA1 (ephrin A1)
- ESR1 (estrogen receptor 1)
- FCGR2B (Fc gamma receptor IIb)
- FEZ1 (fasciculation and elongation protein zeta 1)
- FILIP1L (filamin A interacting protein 1 like)
- GADD45B (growth arrest and DNA damage inducible beta)
- GAGE3
- GRB7 (growth factor receptor bound protein 7)
- GYPC (glycophorin C (Gerbich blood group))
- HEG1 (heart development protein with EGF like domains 1)
- HERPUD1 (homocysteine inducible ER protein with ubiquitin like domain 1)
- HES1 (hes family bHLH transcription factor 1)
- HMOX1 (heme oxygenase 1)
- IFI16 (interferon gamma inducible protein 16)
- IGL (immunoglobulin lambda locus)
- INSIG1 (insulin induced gene 1)
- IRAG2 (inositol 1,4,5-triphosphate receptor associated 2)
- JCHAIN (joining chain of multimeric IgA and IgM)
- JUN (Jun proto-oncogene, AP-1 transcription factor subunit)
- KLF4 (KLF transcription factor 4)
- LY96 (lymphocyte antigen 96)
- LYZ (lysozyme)
- MAFF (MAF bZIP transcription factor F)
- METRN (meteorin, glial cell differentiation regulator)
- MMP3 (matrix metallopeptidase 3)
- MPO (myeloperoxidase)
- MXI1 (MAX interactor 1, dimerization protein)
- NEB (nebulin)
- NIBAN1 (niban apoptosis regulator 1)
- NR4A2 (nuclear receptor subfamily 4 group A member 2)
- NT5E (5'-nucleotidase ecto)
- NUPR1 (nuclear protein 1, transcriptional regulator)
- PEG3 (paternally expressed 3)
- RCBTB2 (RCC1 and BTB domain containing protein 2)
- S100A8 (S100 calcium binding protein A8)
- SCGB1D2 (secretoglobin family 1D member 2)
- SCGB2A2 (secretoglobin family 2A member 2)
- SFRP4 (secreted frizzled related protein 4)
- SLC1A4 (solute carrier family 1 member 4)
- SLC27A6 (solute carrier family 27 member 6)
- SLC2A3 (solute carrier family 2 member 3)
- SPRED2 (sprouty related EVH1 domain containing 2)
- SRGN (serglycin)
- SSPN (sarcospan)
- SULF1 (sulfatase 1)
- TCF7L2 (transcription factor 7 like 2)
- TFAP2C (transcription factor AP-2 gamma)
- TFPI2 (tissue factor pathway inhibitor 2)
- TLR4 (toll like receptor 4)
- TRIB3 (tribbles pseudokinase 3)
- TXNIP (thioredoxin interacting protein)
- VNN1 (vanin 1)
- WNT5A (Wnt family member 5A)
- WT1 (WT1 transcription factor)
- XBP1 (X-box binding protein 1)
- ZFPM2 (zinc finger protein, FOG family member 2)
- ZNF331 (zinc finger protein 331)
- ZNF586 (zinc finger protein 586)

Decreased expression (65):
COCH, MARCKSL1, ATP5MJ, CXCL14, RCN2, ANXA7, MYCBP, SLIRP, CDKN2A, CD24, SKP1, NPY, UBE3C, FOLR1, NME4, DCXR, STOM, AQP3, EBNA1BP2, SAMM50, HSPA8, TCN1, FKBP1B, GNAS, EFEMP1,
GNAI2, SORD, HPGD, PCDH9, UCHL1, LRRN3, MYL9, SACS, DYNLRB1, ARPP19, ENPP2, RPS21, GPX3, GALNT1, RPS11, S100A2, ITGB1BP1, CALM1, NPR3, ECI2, MCAM, CAST, HMGB3, AMD1, MLLT11,
COL4A1, FABP5, SLC39A4, HIGD1A, PRDX1, TSPAN3, SLC25A15, CANT1, DYNLT3, SFN, LTF, UBE3B, LAMC1, RPN2, ATP1B1

Gene set: BRD-A19633847_PERHEXILINE MALEATE_JHUEM2_6.0_h_10.0_um
